Organism: Homo sapiens
Source: Enrichr library LINCS L1000 Chem Pert Consensus Sigs
Set type: genes differentially expressed after treatment with a drug or compound
Resource: https://maayanlab.cloud/sigcom-lincs/#/Download

Up-regulated or higher (248):
CD38, PIGB, TMEM100, MED21, CD86, RHOB, LGALS4, DPM3, TCIM, MS4A1, RTN1, CEACAM5, CLEC2B, TUT7, GTF2B, AVL9, PBK, ST6GALNAC5, GIMAP5, ZWILCH, ANKRD10, SLAMF7, EREG, DESI2, ETHE1,
HLA-DMB, PYROXD1, MS4A6A, ATP6V1B2, DCPH1, ADAMDEC1, SELENOF, LGMN, CXCL9, COMMD8, F2R, LUM, IL18, LXN, PRKACB, FOLR2, TMEM176B, TNFRSF17, HCLS1, EMP1, DUOX2, TFF3, FGL2, MTUS1, AHNAK2,
TPD52, KLF5, NSL1, PCNA, GGH, IL13RA2, CCNB2, TIPRL, LSM7, SPOCK2, GPRC5A, ABCA8, ALDH1A1, SRSF1, CCL19, FOXF1, PPIC, OLFM4, GRK5, SVEP1, SCG2, ATF3, JCHAIN, GAS7, LUC7L3,
CXCL14, CKS2, CYBA, PCSK5, GCH1, ZBTB38, CHI3L1, CPQ, LCK, NRIP3, TCEAL9, MRPS2, KRT20, IL32, SLC16A1, KRAS, SERPINB9, TIMM17A, GAL, TMEM176A, LY96, TMEM158, HOPX, KRT23, MMP2,
RARRES2, PLAUR, GNAI1, TNFAIP2, ADH1B, DCN, ETNK1, FABP4, SLC38A6, C3, MME, VEGFD, CD53, PTP4A2, GIMAP6, TXNIP, SLC26A2, TBXAS1, CFD, BSG, CXCL13, LAMA2, AP5M1, GZMK, SUB1,
CEACAM7, CD2, PPARG, MKNK1, NR2F1, ADM, CPS1, C4BPA, HSD17B6, C1QB, GZMA, GATM, IMPA1, CTNNA2, MSR1, CLDND1, ROBO1, HMG20B, ACSL5, SOD2, SAMSN1, UPP1, GNLY, GEM, CDC34,
MS4A4A, CFH, CDK2AP1, FBLN5, PLPP2, KCNN4, C3AR1, BTBD3, PTGDS, MFAP2, NNMT, ACOT9, GIMAP4, LMO3, ANKRD28, AIM2, ADGRE5, MYBPC1, TAX1BP3, HSPA13, ACTB, GFPT2, CTSS, TRAPPC3, CD163,
TAGLN2, NSMAF, GBP2, VSIG4, FCGR2A, AXL, LY86, MFAP5, PLAC8, C1S, EVI2A, MCUB, GOLPH3L, USP7, MAP2K6, EXOC5, SLC26A3, CLIC5, PLXNC1, MZB1, RESF1, MMD, NAT1, KDM5D, TMEM14A,
SPINK1, UFM1, CNN3, MAGEA3, PON2, EIF1AY, ARID4B, CD27, ISCA1, RBM34, NPL, F3, AMACR, POU2AF1, P4HTM, HP, CASP8, CD14, TIMM13, IKBKE, DPYD, LYPLA1, PCLAF, MT1M, SLC39A8,
MOXD1, CRK, C1QA, KRT7, SNX4, CYBB, DNAJB6, RPS4Y1, CD52, C1R, HMGCS1, FKBP1B, SLC30A1, MFHAS1, TXNDC9, DNM1L, TM4SF4, SCG5, EFEMP1, ALOX5, LIMS1, CHCHD7, GNG11

Down-regulated or lower (245):
ACAN, ADAMTS1, ADCY1, ADGRG6, ADK, AFF1, AFP, AKAP9, AKR1C1, AKR1C2, ANPEP, ANXA3, ANXA6, AQP3, ARCN1, ARHGAP32, ARID1A, ARMCX1, ARMCX2, ATP2A2, ATP5F1B, ATP5MG, ATXN10, AUTS2, AZU1,
BASP1, BCL7A, BCR, BPI, BTG1, CABIN1, CAMP, CCNI, CD74, CDH16, CEACAM8, CELSR2, CHST11, CITED2, CLIC3, CLNS1A, COBLL1, COG7, COL9A2, COPS7A, CPE, CRISP3, CRKL, CS, CST7,
CSTA, CTSG, CYB561, CYP1A1, CYP4B1, DCLRE1C, DCPS, DCTD, DDX10, DEFA4, DENND5A, DHCR7, DHTKD1, DIAPH1, DIP2C, DKK1, DLK1, DSP, DUSP2, E2F2, EAPP, EGR1, EIF3F, EIF3L, EIF4B,
ELANE, ENO1, ENPP1, EPHX1, ERLIN1, ERMP1, FAM149A, FAM171A1, FHOD1, FHOD3, FN1, FOLR1, FRY, FST, G3BP1, GALNT3, GDI2, GGA2, GMPR, GNAS, GNG5, GPI, GPM6A, GPX3, GPX7,
GRB14, GREB1, GSTA1, GSTM3, HACD1, HAL, HBD, HIRA, HLA-B, HMGA1, HMGN1, HMOX1, HOXC4, HSP90AB1, HSP90B1, HSPA8, HUWE1, IARS2, IDH2, IFIT1, IGSF3, INAVA, IRX5, JAG1, JAK1,
JUNB, KCNJ16, KRT19, KRT5, LAMP5, LAPTM4B, LRP2, LY6E, MAP4K4, MAPKAPK3, MAST4, MATN2, MDN1, MEIS1, MN1, MPO, MPZL2, MRTFA, MS4A3, MSMB, MSRB2, NDRG1, NEFH, NGRN, NME4,
NOTCH2NLA, NPR3, NRP1, NUP85, OBSL1, ODC1, P3H2, PAPSS2, PARD3, PCBP1, PDGFC, PDZK1IP1, PEBP1, PEG3, PFKP, PGAM1, PGD, PGK1, PI4KA, PICALM, PKD2, PKM, PNMA8A, PPM1H, PPP1R1A,
PRAME, PRG2, PROM1, QPRT, RAB11FIP1, RBMS1, RETN, RHOBTB3, RIPK4, RNASE3, RPN2, RPS26, RPS5, RRAGD, RRP12, S100A7, S100P, SCGB2A1, SERPINA6, SERPINB2, SETD5, SLC25A5, SLC2A10, SLC36A1, SLC37A4,
SLC3A1, SLCO4C1, SMARCA2, SMC1A, SNCA, SPATS2L, SPINT1, SPP1, SRPRA, STC1, STC2, STT3A, SVIL, TACSTD2, TARBP1, TBC1D16, TBL1XR1, TENT5A, TFPI2, TFRC, TIMM22, TMEM131L, TNFSF10, TNIP1, TPM2,
TPM4, TRIM44, TTC3, TYRP1, UBE2G2, UCP2, USP11, USP13, USP18, VAMP2, VAT1, VEGFB, VTCN1, WAC, YME1L1, ZBTB16, ZIC1, ZNF274, ZNF83, ZYX

Set: N-Nitrososarcosine
